BE-46-FY47_1uM
Homo sapiens, Harmonizome dataset NIBR DRUG-seq U2OS MoA Box Gene Expression Profiles

Dose=1uM, N-Desmethylclozapine, Dopamine D2 Receptor Partial Agonists;Dopamine D3 Partial Agonists;Muscarinic M1 Agonists;5-HT2A Inverse Agonists targeting CHRM1, DRD2, DRD3, HTR2A (Novartis, 135409468)

Link: https://pubchem.ncbi.nlm.nih.gov/compound/135409468
Set type: drug perturbation
Association: gene-drug perturbation associations by differential expression of gene following drug perturbation
Measurement: gene expression by RNA-seq

Increased expression (58):
- RPLP2 (ribosomal protein lateral stalk subunit P2)
- FAU (FAU ubiquitin like and ribosomal protein S30 fusion)
- C19orf33 (chromosome 19 open reading frame 33)
- UQCR11 (ubiquinol-cytochrome c reductase, complex III subunit XI)
- NAA38 (N-alpha-acetyltransferase 38, NatC auxiliary subunit)
- RPL36 (ribosomal protein L36)
- LGALS1 (galectin 1)
- ELOB (elongin B)
- RPS15 (ribosomal protein S15)
- RPS10 (ribosomal protein S10)
- UBC (ubiquitin C)
- NDUFB11 (NADH:ubiquinone oxidoreductase subunit B11)
- RPS3 (ribosomal protein S3)
- RPL13A (ribosomal protein L13a)
- MRPL14 (mitochondrial ribosomal protein L14)
- S100A6 (S100 calcium binding protein A6)
- LAMTOR2 (late endosomal/lysosomal adaptor, MAPK and MTOR activator 2)
- RPS9 (ribosomal protein S9)
- NDUFB7 (NADH:ubiquinone oxidoreductase subunit B7)
- COX6B1 (cytochrome c oxidase subunit 6B1)
- RPL28 (ribosomal protein L28)
- NDUFA11 (NADH:ubiquinone oxidoreductase subunit A11)
- SSR4 (signal sequence receptor subunit 4)
- S100A2 (S100 calcium binding protein A2)
- RPL35 (ribosomal protein L35)
- MRPL41 (mitochondrial ribosomal protein L41)
- RNF181 (ring finger protein 181)
- RPS27 (ribosomal protein S27)
- POLR2L (RNA polymerase II, I and III subunit L)
- TSTD1 (thiosulfate sulfurtransferase like domain containing 1)
- COX8A (cytochrome c oxidase subunit 8A)
- RPS26 (ribosomal protein S26)
- RPS14 (ribosomal protein S14)
- NDUFA3 (NADH:ubiquinone oxidoreductase subunit A3)
- COX5B (cytochrome c oxidase subunit 5B)
- PFDN5 (prefoldin subunit 5)
- UQCC2 (ubiquinol-cytochrome c reductase complex assembly factor 2)
- RPL18 (ribosomal protein L18)
- RPS16 (ribosomal protein S16)
- LAMTOR4 (late endosomal/lysosomal adaptor, MAPK and MTOR activator 4)
- RPL18A (ribosomal protein L18a)
- NDUFA2 (NADH:ubiquinone oxidoreductase subunit A2)
- ZNF593 (zinc finger protein 593)
- DDTL (D-dopachrome tautomerase like)
- ZNHIT1 (zinc finger HIT-type containing 1)
- NDUFB1 (NADH:ubiquinone oxidoreductase subunit B1)
- COX7A2 (cytochrome c oxidase subunit 7A2)
- GADD45GIP1 (GADD45G interacting protein 1)
- BLOC1S1 (biogenesis of lysosomal organelles complex 1 subunit 1)
- NDUFB9 (NADH:ubiquinone oxidoreductase subunit B9)
- RPL32 (ribosomal protein L32)
- LSM7 (LSM7 homolog, U6 small nuclear RNA and mRNA degradation associated)
- MRPL52 (mitochondrial ribosomal protein L52)
- GSTO1 (glutathione S-transferase omega 1)
- C12orf57 (chromosome 12 open reading frame 57)
- CENPX (centromere protein X)
- ATP5MF (ATP synthase membrane subunit f)
- UQCR10 (ubiquinol-cytochrome c reductase, complex III subunit X)

Decreased expression (3):
NFKBIA, RBPJ, HNRNPA2B1
